Organism: Homo sapiens
Source: Enrichr library LINCS L1000 Chem Pert
Set type: genes differentially expressed after treatment with a drug or compound
Resource: https://clue.io/

Up-regulated or higher (41):
- ACOX1 (acyl-CoA oxidase 1)
- ACSBG1 (acyl-CoA synthetase bubblegum family member 1)
- ADAMTS8 (ADAM metallopeptidase with thrombospondin type 1 motif 8)
- APOOL (apolipoprotein O like)
- ASMTL (acetylserotonin O-methyltransferase like)
- ATP5MJ (ATP synthase membrane subunit j)
- ATXN2L (ataxin 2 like)
- BCAR3 (BCAR3 adaptor protein, NSP family member)
- BRD3OS (BRD3 opposite strand)
- BTD (biotinidase)
- CACNA1I (calcium voltage-gated channel subunit alpha1 I)
- CTRB2 (chymotrypsinogen B2)
- FGFR4 (fibroblast growth factor receptor 4)
- GAPDH (glyceraldehyde-3-phosphate dehydrogenase)
- GSTK1 (glutathione S-transferase kappa 1)
- HERC6 (HECT and RLD domain containing E3 ubiquitin protein ligase family member 6)
- HUNK (hormonally up-regulated Neu-associated kinase)
- HUS1 (HUS1 checkpoint clamp component)
- ITGB5 (integrin subunit beta 5)
- KCNA3 (potassium voltage-gated channel subfamily A member 3)
- LAMA2 (laminin subunit alpha 2)
- LMO4 (LIM domain only 4)
- LSM14A (LSM14A mRNA processing body assembly factor)
- MVB12B (multivesicular body subunit 12B)
- NOX4 (NADPH oxidase 4)
- NPAS1 (neuronal PAS domain protein 1)
- NPR2 (natriuretic peptide receptor 2)
- NRF1 (nuclear respiratory factor 1)
- NVL (nuclear VCP like)
- PIK3CA (phosphatidylinositol-4,5-bisphosphate 3-kinase catalytic subunit alpha)
- PRPF18 (pre-mRNA processing factor 18)
- SIGLEC8 (sialic acid binding Ig like lectin 8)
- SNX13 (sorting nexin 13)
- SPICE1 (spindle and centriole associated protein 1)
- SYTL2 (synaptotagmin like 2)
- TAF4 (TATA-box binding protein associated factor 4)
- TCP10L (t-complex 10 like)
- TEAD3 (TEA domain transcription factor 3)
- TMEM50A (transmembrane protein 50A)
- TOX4 (TOX high mobility group box family member 4)
- WASHC3 (WASH complex subunit 3)

Down-regulated or lower (34):
- DHRS7 (dehydrogenase/reductase 7)
- GNG3 (G protein subunit gamma 3)
- ATF4 (activating transcription factor 4)
- DHRS2 (dehydrogenase/reductase 2)
- CCL5 (C-C motif chemokine ligand 5)
- GINS1 (GINS complex subunit 1)
- GNG11 (G protein subunit gamma 11)
- FN1 (fibronectin 1)
- RSRP1 (arginine and serine rich protein 1)
- NRG1 (neuregulin 1)
- DTNB (dystrobrevin beta)
- PPIG (peptidylprolyl isomerase G)
- CRYGC (crystallin gamma C)
- GRN (granulin precursor)
- FASTKD2 (FASTK mitochondrial RNA regulator 2)
- DRD3 (dopamine receptor D3)
- IARS2 (isoleucyl-tRNA synthetase 2, mitochondrial)
- CORO1A (coronin 1A)
- PRCP (prolylcarboxypeptidase)
- CLDN7 (claudin 7)
- C11orf71 (chromosome 11 open reading frame 71)
- CCDC59 (coiled-coil domain containing 59)
- ENTPD1 (ectonucleoside triphosphate diphosphohydrolase 1)
- EPS8L2 (EPS8 signaling adaptor L2)
- AKR1C1 (aldo-keto reductase family 1 member C1)
- PRKACA (protein kinase cAMP-activated catalytic subunit alpha)
- SLC38A6 (solute carrier family 38 member 6)
- DNAJB2 (DnaJ heat shock protein family (Hsp40) member B2)
- ARTN (artemin)
- ANK2 (ankyrin 2)
- CD7 (CD7 molecule)
- KAZALD1 (Kazal type serine peptidase inhibitor domain 1)
- CYP2A7P1 (cytochrome P450 family 2 subfamily A member 7 pseudogene 1)
- EHMT1 (euchromatic histone lysine methyltransferase 1)

Gene set: CPC013 ASC 24H-BRD-K89558221-10.0
